Organism: Homo sapiens
Source: Harmonizome dataset CM4AI KOLF21J CRISPRi Gene Perturbation Atlas
Set type: gene perturbation
Association: gene-gene perturbation associations by differential expression of gene A following perturbation of gene B
Measurement: gene expression by RNA-seq

Increased expression (222):
AXDND1, DCAF4L1, PGBDF, TM4SF20, SPDYE4, AFM, IQCJ, OR2AG1, CSTL1, CABP4, FAM90A26, HRH4, CLIP4, MAG, TNFRSF18, CFAP99, PCDHA7, ZNF99, P2RY8, OR5P3, SLC22A13, SLC15A5, SLC30A4, HBZ, NCCRP1,
ACOT12, TRPC5OS, LVRN, NWD1, GPR78, EBI3, MEIKIN, OCSTAMP, TTLL8, GABRA4, ASPA, TAL2, RFPL2, RFPL3, POSTN, B3GALT2, PTGER2, FXYD2, OLAH, CIMIP2B, SEPTIN14, AVPR1B, OR9G1, FMO1, TMPRSS5,
OR1C1, LY6H, ABCA9, MISP3, CCN6, CCDC198, SPATA31H1, EXOC1L, IFT70B, H3C14, CPLANE2, JAML, KASH5, AJM1, GATA1, GATA6, MS4A5, PIWIL1, MYOC, C6orf118, ZAN, TLR2, TMEM233, NR1I3, MEOX2,
GLIPR1L2, C9, PGA5, HNF1B, GDF7, HAL, SHC4, FRK, FGFBP1, FGFBP2, TIMD4, FCGR2A, PITX2, BAIAP3, PRM1, TDRD12, LAIR1, NIPAL4, CLEC4G, SNX31, DRD5, LYL1, SLC7A9, CHST5, THTPA,
PCDHGB5, ITGBL1, PALMD, CYSLTR1, CCL25, RFPL1, CLDN34, CSTA, IL19, ANKS4B, MSMP, SLA, FAIM2, GPR146, KCNA2, LAMB4, LMX1B, GOLGA8J, PLA2G12B, SCNN1D, RBM20, P2RX2, TTC16, CYP24A1, TEX11,
CHRNA6, UTS2B, SERPINI2, TG, ITGAD, PLEKHS1, ST18, NAT16, NRGN, KCNJ10, MAPK11, ITLN1, F13A1, ICAM2, CARD9, ABCA10, NRBP2, IL12A, TTC36, ANKRD30A, MPZL2, ROM1, TRAF3IP3, FRMPD2, PGM5,
OSGEP, PLAC1, TRPC6, TMSB15C, IFI16, TCL1A, SCML1, TCF19, NAXD, MRNIP, FBXO3, POLRMT, VPS11, LDLRAD2, CYP2J2, ACTG2, RAMACL, RHOB, FOXL2, NLRC5, STAR, CDNF, GABBR2, GLI2, CHTF8,
KIAA1586, BIRC2, COL9A1, ABLIM2, CCDC102A, POLE2, SLC26A6, TBC1D31, MT1X, C2orf42, ZMYM2, WNT4, MYL3, JPH2, ZRANB1, ANO3, TVP23C, LCP1, LMOD3, PALM2AKAP2, FTSJ1, ZNF418, RNGTT, TMEFF1, ZNF22,
TBCCD1, RASSF4, AGTRAP, WHRN, JPT1, RNF166, PPP2R2A, ANO10, LAMC3, GMPS, NDUFA10, PTK2B, THG1L, PRKDC, STON2, NCOR2, SNTG2, NAE1, BRD7, TMEM248, TOR1AIP2, KRT18

Decreased expression (119):
- CLCN2 (chloride voltage-gated channel 2)
- NALCN (sodium leak channel, non-selective)
- SAMD14 (sterile alpha motif domain containing 14)
- SIAE (sialic acid acetylesterase)
- PDZD7 (PDZ domain containing 7)
- ZNF658 (zinc finger protein 658)
- PRIMA1 (proline rich membrane anchor 1)
- THAP10 (THAP domain containing 10)
- MEX3B (mex-3 RNA binding family member B)
- ITFG2 (integrin alpha FG-GAP repeat containing 2)
- TRIM72 (tripartite motif containing 72)
- PLIN5 (perilipin 5)
- SHE (Src homology 2 domain containing E)
- COL15A1 (collagen type XV alpha 1 chain)
- MAP3K4-AS1 (MAP3K4 antisense RNA 1)
- TMC8 (transmembrane channel like 8)
- CD101 (CD101 molecule)
- ANGPTL7 (angiopoietin like 7)
- SFN (stratifin)
- PRAM1 (PML-RARA regulated adaptor molecule 1)
- GIP (gastric inhibitory polypeptide)
- XPNPEP2 (X-prolyl aminopeptidase 2)
- LOC390937
- CFAP73 (cilia and flagella associated protein 73)
- PEAK3 (PEAK family member 3)
- RIPOR1 (RHO family interacting cell polarization regulator 1)
- MYZAP (myocardial zonula adherens protein)
- XKR3 (XK related 3)
- ABO (ABO, alpha 1-3-N-acetylgalactosaminyltransferase and alpha 1-3-galactosyltransferase)
- PLEKHD1 (pleckstrin homology and coiled-coil domain containing D1)
- SCN7A (sodium voltage-gated channel alpha subunit 7)
- GDF15 (growth differentiation factor 15)
- ADGRG1 (adhesion G protein-coupled receptor G1)
- CATSPER4 (cation channel sperm associated 4)
- CD48 (CD48 molecule)
- LOC124900192 (uncharacterized LOC124900192)
- TFPI (tissue factor pathway inhibitor)
- GABRB2 (gamma-aminobutyric acid type A receptor subunit beta2)
- AZIN2 (antizyme inhibitor 2)
- ANKRD65 (ankyrin repeat domain 65)
- SDS (serine dehydratase)
- NYX (nyctalopin)
- AQP4 (aquaporin 4)
- NLRC4 (NLR family CARD domain containing 4)
- INSM1 (INSM transcriptional repressor 1)
- CBX8 (chromobox 8)
- MPPED1 (metallophosphoesterase domain containing 1)
- P2RY13 (purinergic receptor P2Y13)
- ADAM11 (ADAM metallopeptidase domain 11)
- EPHA10 (EPH receptor A10)
- CDH15 (cadherin 15)
- SVOP (SV2 related protein)
- PRSS50 (serine protease 50)
- GRIN3B (glutamate ionotropic receptor NMDA type subunit 3B)
- CDPF1 (cysteine rich DPF motif domain containing 1)
- AP5B1 (adaptor related protein complex 5 subunit beta 1)
- TWSG1 (twisted gastrulation BMP signaling modulator 1)
- SLC27A3 (solute carrier family 27 member 3)
- RWDD2A (RWD domain containing 2A)
- SCN1A (sodium voltage-gated channel alpha subunit 1)
- RBP7 (retinol binding protein 7)
- HTR1A (5-hydroxytryptamine receptor 1A)
- BMI1 (BMI1 proto-oncogene, polycomb ring finger)
- PRNP (prion protein (Kanno blood group))
- VSIG10 (V-set and immunoglobulin domain containing 10)
- ADAM28 (ADAM metallopeptidase domain 28)
- SH2D5 (SH2 domain containing 5)
- OXR1 (oxidation resistance 1)
- CPM (carboxypeptidase M)
- HBEGF (heparin binding EGF like growth factor)
- TMEM154 (transmembrane protein 154)
- ANKDD1B (ankyrin repeat and death domain containing 1B)
- PLEKHB1 (pleckstrin homology domain containing B1)
- SNAI1 (snail family transcriptional repressor 1)
- AGMAT (agmatinase (putative))
- TEPSIN (TEPSIN adaptor related protein complex 4 accessory protein)
- DTD1 (D-aminoacyl-tRNA deacylase 1)
- FAM20A (FAM20A golgi associated secretory pathway pseudokinase)
- UNKL (unk like zinc finger)
- TWF2 (twinfilin actin binding protein 2)
- RALGAPA1 (Ral GTPase activating protein catalytic subunit alpha 1)
- DCBLD1 (discoidin, CUB and LCCL domain containing 1)
- TMCC2 (transmembrane and coiled-coil domain family 2)
- MTERF3 (mitochondrial transcription termination factor 3)
- RAB24 (RAB24, member RAS oncogene family)
- LAG3 (lymphocyte activating 3)
- FIGNL2 (fidgetin like 2)
- LHFPL2 (LHFPL tetraspan subfamily member 2)
- ALG2 (ALG2 alpha-1,3/1,6-mannosyltransferase)
- SLC25A33 (solute carrier family 25 member 33)
- H2BC8 (H2B clustered histone 8)
- COX6B2 (cytochrome c oxidase subunit 6B2)
- ADGRL1 (adhesion G protein-coupled receptor L1)
- VSTM4 (V-set and transmembrane domain containing 4)
- ZBTB18 (zinc finger and BTB domain containing 18)
- PKIG (cAMP-dependent protein kinase inhibitor gamma)
- KIF25 (kinesin family member 25)
- CABLES2 (Cdk5 and Abl enzyme substrate 2)
- FBXW12 (F-box and WD repeat domain containing 12)
- SLC39A9 (solute carrier family 39 member 9)
- SPATC1L (spermatogenesis and centriole associated 1 like)
- LYPLA1 (lysophospholipase 1)
- LCOR (ligand dependent nuclear receptor corepressor)
- PIGW (phosphatidylinositol glycan anchor biosynthesis class W)
- BRMS1 (BRMS1 transcriptional repressor and anoikis regulator)
- PTTG1 (PTTG1 regulator of sister chromatid separation, securin)
- CHRAC1 (chromatin accessibility complex subunit 1)
- SLC25A17 (solute carrier family 25 member 17)
- ANK1 (ankyrin 1)
- NINJ1 (ninjurin 1)
- PCDH7 (protocadherin 7)
- NIFK (nucleolar protein interacting with the FHA domain of MKI67)
- UBE2H (ubiquitin conjugating enzyme E2 H)
- KEL (Kell metallo-endopeptidase (Kell blood group))
- PRR15 (proline rich 15)
- OCEL1 (occludin/ELL domain containing 1)
- RFC5 (replication factor C subunit 5)
- PKDCC (protein kinase domain containing, cytoplasmic)
- KRAS (KRas proto-oncogene, GTPase)

Gene list: MPND
MPN domain containing.  (NCBI Entrez Gene Database, 84954)
